Gene set: CPC009 VCAP 24H-BRD-K77547920-10.0
Species: Homo sapiens
Database: Enrichr library LINCS L1000 Chem Pert
Set type: genes differentially expressed after treatment with a drug or compound
Resource: https://clue.io/

Up-regulated or higher (239):
IQGAP1, DDX18, AGO2, ALDOB, DNAH6, BTN3A3, PTGDR, AVEN, CAV2, FDFT1, CPNE6, CACNG4, CACNG5, HUS1, GATA1, SMC1A, ARHGEF3, HNF4G, AK2, MAIP1, ERLIN1, HAS1, GRIK1, CALU, APOE,
RFX1, AMZ2, EN1, C12orf43, FOSL2, CETN1, ITGB6, PLXNA1, ENTREP3, PMM2, ADAM11, HCG4B, DPM2, C11orf71, MRM1, CDKN3, RNMT, CAP1, DICER1, MAVS, BTN3A2, H2BC8, CDHR1, ARID1A, ATXN10,
ALOX5AP, HEBP1, CDKN1C, METTL4, MFSD1, ADCYAP1, FAM53C, EPOR, CFH, DERA, CXXC1, HSPH1, PRDX3, DNAJC6, ST8SIA3, EDEM3, ST3GAL6, NPY, PRX, OGFRL1, RAC2, EDA2R, MEST, CDC14A, BET1,
RPL18, NR2F6, IPO9, CLDN8, RFPL2, ERGIC3, LILRB3, SLC30A10, BAG4, CDH15, ABCA1, CRIM1, LUM, CANT1, CACNA1I, RPAP1, HTR5A, MAP2K4, MELK, SPPL2B, CCR3, TCF12, AOX1, AP3S2, CASKIN2,
PPID, ITGB5, CSN3, MYLK, LSM14A, PODXL, SPAG7, HNRNPA3, ITGB3, PKP3, DCLK1, B9D2, GLP2R, TMEM258, CAPN10, TP53, ATP5MJ, ATAD2, GAPDH, CGGBP1, PMPCA, LYRM1, CNMD, MPC2, PROS1,
ARHGAP33, TSFM, DNAI2, SKIC2, BOP1, NOX4, DMAC2L, ATP6V1C1, ANXA2P1, ASB4, C11ORF48, HERC6, PPIL2, DHX29, CD55, ATP5F1D, CEP97, CASP6, HLF, SYNGR3, NUP62, BMP7, TPI1, ARL2BP, PPP1R14B,
DCAF10, PRKAG2, CD81, CHRM5, ECHS1, ADAM28, DLGAP4, CDKN2D, ERAP1, HBB, SIKE1, SQLE, TSEN2, APEH, PIGH, ADAMTS7, PLXDC1, CEBPD, AASS, SOX11, CDV3, ASIC2, ESR1, DDX31, ANXA2P2,
GFAP, AMT, GRM1, EP300, CLN5, ACAA2, CAPRIN1, RGS5, PLSCR2, BNC2, SSTR3, ADH5, CCDC6, PTPN22, CELF3, ARHGAP35, DAG1, ADARB1, NOC2L, NPR2, ANKRD12, C2CD5, SLC35F6, BTNL2, TMEM97,
BTG3, RENBP, RETREG2, NTRK2, POLD4, CBLL1, ZNF586, GLRA3, CYSLTR2, SLC29A1, FIS1, RASGRF1, RABL6, NQO2, SPACA9, CLN3, ABAT, RIMS2, SLC22A1, LOXL1, HEMK1, CCL25, CREB1, BCAT2, FNDC4,
ESYT1, RALGDS, TRIM13, PRCP, CEP72, CYP2U1, STK10, SLC3A2, ANKRA2, BLCAP, CCDC59, RBM15B, ASAP3, ETV2

Down-regulated or lower (121):
- CACNG2 (calcium voltage-gated channel auxiliary subunit gamma 2)
- FGA (fibrinogen alpha chain)
- DICER1 (dicer 1, ribonuclease III)
- EIF3G (eukaryotic translation initiation factor 3 subunit G)
- DLGAP1 (DLG associated protein 1)
- NR4A2 (nuclear receptor subfamily 4 group A member 2)
- ELK1 (ETS transcription factor ELK1)
- CETN3 (centrin 3)
- MBNL1 (muscleblind like splicing regulator 1)
- AFF1 (ALF transcription elongation factor 1)
- COPB2 (coat protein complex I subunit beta 2)
- ADGRA2 (adhesion G protein-coupled receptor A2)
- GGA2 (golgi associated, gamma adaptin ear containing, ARF binding protein 2)
- ING1 (inhibitor of growth family member 1)
- ATXN10 (ataxin 10)
- CHRNA2 (cholinergic receptor nicotinic alpha 2 subunit)
- DDO (D-aspartate oxidase)
- LRIT1 (leucine rich repeat, Ig-like and transmembrane domains 1)
- HGF (hepatocyte growth factor)
- NUP210 (nucleoporin 210)
- PARM1 (prostate androgen-regulated mucin-like protein 1)
- ACAT2 (acetyl-CoA acetyltransferase 2)
- AGK (acylglycerol kinase)
- CALM3 (calmodulin 3)
- MAPKAPK2 (MAPK activated protein kinase 2)
- KIR2DS5 (killer cell immunoglobulin like receptor, two Ig domains and short cytoplasmic tail 5)
- TLE1 (TLE family member 1, transcriptional corepressor)
- GUCY1A2 (guanylate cyclase 1 soluble subunit alpha 2)
- CYP2C9 (cytochrome P450 family 2 subfamily C member 9)
- DOCK9 (dedicator of cytokinesis 9)
- CABIN1 (calcineurin binding protein 1)
- EID1 (EP300 interacting inhibitor of differentiation 1)
- IGF2R (insulin like growth factor 2 receptor)
- ARL1 (ARF like GTPase 1)
- CMPK1 (cytidine/uridine monophosphate kinase 1)
- FN3K (fructosamine 3 kinase)
- GNA11 (G protein subunit alpha 11)
- IRF5 (interferon regulatory factor 5)
- B4GALT7 (beta-1,4-galactosyltransferase 7)
- L1CAM (L1 cell adhesion molecule)
- CDK1 (cyclin dependent kinase 1)
- AMD1 (adenosylmethionine decarboxylase 1)
- BRCA2 (BRCA2 DNA repair associated)
- DUSP3 (dual specificity phosphatase 3)
- PAFAH1B1 (platelet activating factor acetylhydrolase 1b regulatory subunit 1)
- PTK2 (protein tyrosine kinase 2)
- ADAM5 (ADAM metallopeptidase domain 5 (pseudogene))
- KARS1 (lysyl-tRNA synthetase 1)
- CDK19 (cyclin dependent kinase 19)
- KLK13 (kallikrein related peptidase 13)
- KCNJ13 (potassium inwardly rectifying channel subfamily J member 13)
- RRP12 (ribosomal RNA processing 12 homolog)
- APAF1 (apoptotic peptidase activating factor 1)
- GABRA6 (gamma-aminobutyric acid type A receptor subunit alpha6)
- KCNJ14 (potassium inwardly rectifying channel subfamily J member 14)
- APC (APC regulator of Wnt signaling pathway)
- ETF1 (eukaryotic translation termination factor 1)
- ATXN1 (ataxin 1)
- CAPNS1 (calpain small subunit 1)
- ARMC1 (armadillo repeat containing 1)
- SMNDC1 (survival motor neuron domain containing 1)
- NUS1P3 (NUS1 pseudogene 3)
- SGF29 (SAGA complex associated factor 29)
- BCAT1 (branched chain amino acid transaminase 1)
- PANK3 (pantothenate kinase 3)
- GABBR2 (gamma-aminobutyric acid type B receptor subunit 2)
- AGGF1 (angiogenic factor with G-patch and FHA domains 1)
- ALDH6A1 (aldehyde dehydrogenase 6 family member A1)
- CTTN (cortactin)
- ACOT9 (acyl-CoA thioesterase 9)
- CD164 (CD164 molecule)
- SPTAN1 (spectrin alpha, non-erythrocytic 1)
- KIF22 (kinesin family member 22)
- KYAT3 (kynurenine aminotransferase 3)
- CPSF7 (cleavage and polyadenylation specific factor 7)
- APOC4 (apolipoprotein C4)
- IGSF3 (immunoglobulin superfamily member 3)
- ZNHIT3 (zinc finger HIT-type containing 3)
- BAHD1 (bromo adjacent homology domain containing 1)
- AFF3 (ALF transcription elongation factor 3)
- YRDC (yrdC N6-threonylcarbamoyltransferase domain containing)
- ACSL5 (acyl-CoA synthetase long chain family member 5)
- CLINT1 (clathrin interactor 1)
- DLK2 (delta like non-canonical Notch ligand 2)
- CPNE3 (copine 3)
- KDSR (3-ketodihydrosphingosine reductase)
- PLXND1 (plexin D1)
- ERBB2 (erb-b2 receptor tyrosine kinase 2)
- ARIH2 (ariadne RBR E3 ubiquitin protein ligase 2)
- KDM3B (lysine demethylase 3B)
- ASGR2 (asialoglycoprotein receptor 2)
- BLOC1S1 (biogenesis of lysosomal organelles complex 1 subunit 1)
- MTCL1 (microtubule crosslinking factor 1)
- GALR3 (galanin receptor 3)
- AKTIP (AKT interacting protein)
- SEC63 (SEC63 protein translocation regulator)
- LINC01565 (long independently transcribed non-coding RNA 1565)
- RECK (reversion inducing cysteine rich protein with kazal motifs)
- CNOT4 (CCR4-NOT transcription complex subunit 4)
- SLC39A8 (solute carrier family 39 member 8)
- ANK2 (ankyrin 2)
- LSR (lipolysis stimulated lipoprotein receptor)
- ZNF10 (zinc finger protein 10)
- PAICS (phosphoribosylaminoimidazole carboxylase and phosphoribosylaminoimidazolesuccinocarboxamide synthase)
- CLCNKB (chloride voltage-gated channel Kb)
- IGFALS (insulin like growth factor binding protein acid labile subunit)
- CTNNA1 (catenin alpha 1)
- CBLB (Cbl proto-oncogene B)
- BBS7 (Bardet-Biedl syndrome 7)
- TGFBR2 (transforming growth factor beta receptor 2)
- IKBKB (inhibitor of nuclear factor kappa B kinase subunit beta)
- HSPA1A (heat shock protein family A (Hsp70) member 1A)
- GATA2 (GATA binding protein 2)
- OR10J1 (olfactory receptor family 10 subfamily J member 1)
- INF2 (inverted formin 2)
- CHST3 (carbohydrate sulfotransferase 3)
- CYP2A7 (cytochrome P450 family 2 subfamily A member 7)
- DNAJB2 (DnaJ heat shock protein family (Hsp40) member B2)
- HAUS6 (HAUS augmin like complex subunit 6)
- HESX1 (HESX homeobox 1)
- ANKHD1 (ankyrin repeat and KH domain containing 1)
